Organism: Homo sapiens
Source: CM4AI KOLF21J CRISPRi Gene Perturbation Atlas, Harmonizome

Up-regulated genes (250):
ABCC8, ABRA, ACER1, ACKR1, ACOT12, ADAT2, ADGRG7, ADH1A, ADHFE1, ADRB3, AKAP7, ANKRD40CL, AP4S1, ARL13A, ARL14EPL, ARMH2, ART1, ASB4, BHLHA9, C11orf98, C2CD4B, C5orf46, C7orf57, CABP4, CACNG2,
CARD16, CATSPER3, CATSPERZ, CCDC194, CCR8, CD69, CDH4, CEBPA, CFAP99, CGB7, CHIT1, CIB4, CLCF1, CLEC18B, CLEC20A, CLPX, CMPK2, CNGB1, COBL, COL15A1, CORO6, COX6A2, COX8C, CROCC2, CST6,
CUZD1, CX3CR1, DBX1, DDX11, DDX53, DEFB131B, DEGS1, DENND4C, DGKB, DLK2, DNASE2B, DPEP2NB, DPY19L3, DRGX, DYNAP, EFCAB12, ERVW-1, EYA3, EZHIP, FABP12, FAM167A, FAM186B, FAM24B, FGB, FIMP1,
FLI1, GALNT7, GAST, GJD2, GNA15, GOLGA6B, GPR83, GPR87, GRID1, GSTM5, GUCY2F, H1-8, H3C14, HBQ1, HCRTR1, HEBP2, HES2, HIGD2B, HRCT1, HTR4, IL10RA, INSRR, ITGA8, ITIH3, KCNA2,
KIRREL2, KISS1, KRTAP4-9, LANCL1, LGALS9B, LGSN, LIPK, LMOD3, LOC102724877, LOC124906010, LRRC31, LSM2, LTB, MAGI2, MAP3K19, MC4R, MCTS1, MEFV, MIEF1, MIP, MISO1, MN1, MPL, MS4A12, MYO5B,
MYO6, MYZAP, NDC1, NDUFS5, NEU4, NMUR2, NOG, NOL10, NPAP1, NPFF, NRIP1, NTRK1, NYX, OR2B6, OR52N2, OR56B2, OSTN, P2RX3, P4HA1, PABPC1L2A, PAX3, PCDHGA11, PLA2G2A, PLA2G4D, PLAC8L1,
PLGLB2, PLP2, PLVAP, PPP1R14C, PRELID2, PRG4, PRPF40A, PRSS2, PRSS33, PTGDS, PTGER2, PTGR2, PTH, PTPRB, RAB6D, RETSAT, RFPL3, RFX6, RGPD3, RIMBP2, RNASEH2C, RPL35, RPL37A, RPL39, RPP38,
RS1, SBSN, SCN7A, SCRT2, SCT, SERPINB2, SERTAD4, SHKBP1, SIM1, SLC25A2, SLC31A1, SLC6A13, SLC6A4, SLC6A5, SMYD1, SPACA5, SPATA31C1, SPDYA, SRGAP3, ST13, STARD6, SYT5, TACR2, TAS2R4, TBC1D21,
TBPL2, TBX3, TENT5A, TEX19, TEX36, TLL1, TMPRSS15, TNFAIP8, TNFSF9, TNIP3, TNNI3K, TNRC6B, TPH1, TREML2, TSPAN1, TSPAN16, TSPAN32, TTC16, TTLL2, TUBA3D, TXLNB, TYRP1, TYW1, UBE3C, UNC13C,
UPK3A, UPK3BL1, USP43, VTN, WFDC11, WFDC13, XYLT2, YTHDF1, ZAN, ZCCHC12, ZDHHC16, ZDHHC22, ZMAT5, ZNF418, ZNF485, ZNF541, ZNF563, ZNF613, ZNF664-RFLNA, ZNF786, ZNF791, ZNF823, ZNF99, ZNRF3, ZSCAN4

Silenced gene: TRIM52
